Set: BRD-A24429032_HEAT hydrochloride_PC3_24.0_h_10.0_um
Species: Homo sapiens
Database: Harmonizome dataset LINCS L1000 CMAP Signatures of Differentially Expressed Genes for Small Molecules
Set type: small molecule perturbation
Association: gene-small molecule associations by differential expression of gene following small molecule perturbation
Measurement: gene expression by L1000 assay

Increased expression (8):
1060P11.3, CD40, NTRK2, OLFM4, PRDX2, SERPINA1, SPINT2, TACSTD2

Decreased expression (3):
DACH1, HLA-DQA1, SERPING1
